# HIPK2

Organism: Homo sapiens
Source: Enrichr library LINCS L1000 CRISPR KO Consensus Sigs
Set type: genes differentially expressed after knockdown, knockout, mutation or overexpression of the named gene
Resource: https://maayanlab.cloud/sigcom-lincs/#/Download

Up-regulated or higher (241):
A2M, ABHD17B, ACAA2, ACP5, ACTA2, ADM, AEBP1, AKIRIN1, AKR1C1, AKR1C2, AKR1C3, ALDH1A1, APOD, AQP3, ARHGDIB, ARMCX2, ARMCX6, ASPN, ASS1, ATG4A, BAMBI, BGN, BTG1, CA12, CALML3,
CALML4, CAVIN3, CCL19, CCN2, CD2, CD200, CD27, CD3D, CD52, CD55, CD8A, CD9, CDH1, CDKN1A, CDKN1C, CDKN2A, CEACAM1, CEACAM5, CEACAM7, CFAP20, CGA, CHPT1, CIAO3, CKB, CKS2,
CLEC2B, COBLL1, COCH, COL15A1, COL2A1, COL9A3, COMP, CRABP1, CRIP1, CRLF1, CRYAB, CSTB, CTNNAL1, CTSD, CX3CL1, CXADR, CXCL12, CXCL13, CXCL14, CXCL9, CYB5R2, DDB2, DDT, DENND1B, DLK1,
DMAC2L, DNAJB6, DNASE1L3, DNTT, DSP, DYNLL1, EFHD1, EFNA1, ELF5, ENPP1, EPB41L4B, EPCAM, EPS8L2, FABP1, FABP5, FERMT1, FGFR1, FN1, FRZB, GALNT3, GLRX3, GLYAT, GMFG, GNPTAB, GPNMB,
GRB14, GSTZ1, HOOK2, HOXC6, HOXD1, HS2ST1, HSPA1A, HSPA6, HTATIP2, ID1, ID3, IFITM1, IKBKE, INHBA, IRF4, IRF6, ISG20, ITGA6, JCHAIN, KLF4, KLF6, KRT14, KRT15, KRT16, KRT17,
KRT20, KRT5, LAMC2, LBH, LCK, LEFTY1, LSM5, LSM8, LUM, LY96, MAL, MAN1A1, MAP7, MCAM, MED6, MEF2C, MFGE8, MGP, MICB, MIF, MLH1, MMP12, MNAT1, MRPL18, MRPS18B,
MT1F, MT1G, MT1H, MT1HL1, MT1X, MT2A, MUC5B, MYB, MYH11, MYO1D, MZB1, NANS, NAT1, NDRG1, NDUFB7, NEDD9, NKX3-1, NOX1, NPC2, NRIP3, OCA2, PDCD4, PERP, PHLDA2, PKP3,
PLAAT3, POU2AF1, PRDX1, PRELP, PROM1, PSAP, PSMB3, PSMB8, PSMD10, QPCT, RAB21, RBM3, RBP4, RFC5, RGS10, RPP38, RPS27L, SAT1, SDF2, SERINC5, SERPINB5, SERPINE2, SERPINF1, SFRP4, SGK1,
SGPP1, SIRT3, SIX1, SLC26A2, SLC27A2, SLC31A2, SLC35A3, SLC44A4, SMAD7, SMCO4, SNRPF, SORBS2, SOSTDC1, SOX10, SPINT2, SS18, SUGCT, SUPT3H, TAGLN, TALDO1, TAP1, TCIM, TF, TFF1, TFF3,
TGFBR2, THBS2, TMEM140, TMEM243, TOB1, TPD52L1, TSPAN1, TUBB2A, TXN, TXNDC9, U2AF1, VIM, WFDC1, XPO7, XRCC4, ZG16

Down-regulated or lower (249):
AADAC, ABCC3, ABCC4, ACADVL, ADAM10, ADAR, ADGRB3, ADGRL3, ALOX15B, ALOX5, ANKRD10, ANPEP, ANXA10, ANXA3, ANXA4, APBA2, APLP2, APMAP, ARID5B, ARNT2, ASAP2, ATP13A2, ATP2B4, AUTS2, B3GALNT1,
B4GALT5, BACE1, BCAM, BCHE, BEX1, BTBD3, C2CD5, CADPS2, CAMTA1, CDH11, CDK16, CDK19, CDR2L, CEACAM6, CEACAM8, CFI, CHL1, CLC, CLGN, CLIP2, CLU, CNR1, COL4A5, COLEC12, COMT,
COPS7A, COQ2, CORO2B, CRABP2, CTBP1, CTNND2, CTSG, CX3CR1, DCK, DEFA4, DENND5A, DHRS2, DMXL2, DNAJA3, DPYD, DYNLT1, ECT2, EEF1A2, EFHD2, EFNB3, ELOVL5, EMX2, ENOPH1, ENPP4, ERBIN,
EREG, F13A1, F3, FABP7, FGR, FIS1, FOXF1, FRY, G6PD, GALNT10, GAP43, GAS7, GATM, GC, GFAP, GFPT2, GPM6A, GRB7, GRIA2, GSDME, HMGCS1, HMGN1, HNMT, HOXB2, HOXB6,
HOXB7, HPSE, HUWE1, IGF2BP3, IL18RAP, IL1R1, IRAK1, IRS2, ITGAM, KANK2, KIF20A, KLHL9, LAMP5, LAPTM4B, LMO4, LRIG1, LRRC17, LY6G6C, LYPD1, MANSC1, MBOAT7, MDK, MEIS1, MEIS2, MGAM,
MLF2, MMD, MNDA, MPPED2, MS4A3, MSRA, MSX1, MT3, MTCL1, MUC16, MYRF, NCKAP1, NEUROD1, NIPSNAP2, NLGN4X, NR2F1, OPN3, PAQR3, PARP2, PAX6, PBK, PBX1, PCDH17, PDGFC, PDGFD,
PDZD2, PEA15, PEG3, PFKM, PGC, PHC2, PIGB, PIGG, PLA2G4A, PLAGL1, PLAT, PLCB1, PLEK, PLXNB2, PNMA2, POGLUT2, PON2, PPBP, PPOX, PPP3CB, PRKAR2B, PTN, PTX3, QKI, RAC1,
RASSF2, RBP1, REEP1, RGL1, RHOBTB1, RIN2, RNASE1, RNASE2, RNASE3, RNF4, RNPS1, RPIA, RTN2, S100A12, S100A9, S100P, SACS, SELENOP, SEMA3C, SEPHS2, SEZ6L2, SH3GL2, SHOX2, SLC16A1, SLC16A4,
SLC1A3, SLC24A3, SLC35E2B, SLC5A6, SLC75A1, SLC7A1, SMAD3, SNAP25, SNX10, SORL1, SOX11, SPARCL1, SPON2, SPRED2, STC2, STON1, SUB1, SYT1, SYT11, TACC3, TARP, TBC1D9, TCIRG1, TCN1, TGFB1,
TMED5, TMED7, TMOD1, TNFAIP6, TNFRSF1A, TNIK, TNNT1, TPBG, TPM4, TRIB2, TRIB3, TRIM9, TRIO, TSPAN15, TSPAN5, TWIST1, UPK3B, WASF1, WLS, WT1, ZEB1, ZFPM2, ZNF395, ZSCAN31
